Rucaparib (phosphate)_NCI-H661
Homo sapiens, Harmonizome dataset Tahoe Therapeutics Tahoe 100M Perturbation Atlas

Rucaparib (phosphate) perturbation in NCI-H661 cell line (Tahoe Therapeutics)

Set type: drug perturbation
Association: gene-drug perturbation associations by differential expression of gene following drug perturbation
Measurement: gene expression by RNA-seq

Increased expression (100):
PABPC1, TMSB4X, ZNF292, HNRNPA2B1, DST, TOP2A, HSP90AB1, H1-0, SF3B1, CCN2, SPAG9, EIF4G2, ARL6IP1, PDGFC, EEF1A1, CKAP5, COL5A2, AHNAK, MYO10, SPTBN1, WDR43, CKAP2, MYH9, MED13L, TPM3,
NAMPT, NCKAP1, PDIA6, KMT2C, SUPT5H, ITGAV, ZNF217, NPM1, SRP54, EEF2, YBX1, CSDE1, CANX, FNDC3B, PEG10, CDC73, CTNNA3, QKI, ARHGAP15, PLEKHB2, MB21D2, KPNB1, TPX2, VAPA, BHLHE40,
TSC22D2, XPO1, ANXA1, MKI67, ZNF451, DNAJC5, MTF2, CALU, MACF1, ADAM9, HSPD1, ENO1, TRIO, ANXA5, RAI1, PTPN11, ERO1A, U2SURP, KCTD16, YAP1, RPS2, RAB1A, ANXA2, DHX9, PFN1,
YWHAQ, CCT5, HMGB2, P4HA1, UBAP2L, RAD23B, SNRNP200, PSMA6, ZFR, USP3, SLC5A3, DLGAP5, HNRNPM, INTS13, ZNF608, YES1, FOXG1, TMED9, RIOK3, ITGB1, UBR5, ATG5, CTNNA2, NPTN, PDIA4

Decreased expression (100):
- TMSB10 (thymosin beta 10)
- VIM (vimentin)
- HSPA5 (heat shock protein family A (Hsp70) member 5)
- RPLP1 (ribosomal protein lateral stalk subunit P1)
- PTMA (prothymosin alpha)
- FTL (ferritin light chain)
- GAPDH (glyceraldehyde-3-phosphate dehydrogenase)
- RPL31 (ribosomal protein L31)
- CDH6 (cadherin 6)
- RPS16 (ribosomal protein S16)
- PCLO (piccolo presynaptic cytomatrix protein)
- HS3ST5 (heparan sulfate-glucosamine 3-sulfotransferase 5)
- CDH19 (cadherin 19)
- RPS8 (ribosomal protein S8)
- FOXP2 (forkhead box P2)
- RPS24 (ribosomal protein S24)
- HNRNPH1 (heterogeneous nuclear ribonucleoprotein H1)
- APOE (apolipoprotein E)
- PCDH9 (protocadherin 9)
- LOC102724023 (glutamine amidotransferase class 1 domain containing 3B)
- TPT1 (tumor protein, translationally-controlled 1)
- ZSWIM6 (zinc finger SWIM-type containing 6)
- GNAS (GNAS complex locus)
- SNX6 (sorting nexin 6)
- WASF2 (WASP family member 2)
- BACH2 (BACH transcriptional regulator 2)
- HNRNPU (heterogeneous nuclear ribonucleoprotein U)
- YWHAB (tyrosine 3-monooxygenase/tryptophan 5-monooxygenase activation protein beta)
- RBM25 (RNA binding motif protein 25)
- RFPL4B (ret finger protein like 4B)
- RPL36A (ribosomal protein L36a)
- WSB1 (WD repeat and SOCS box containing 1)
- RPS27 (ribosomal protein S27)
- SMG1 (SMG1 nonsense mediated mRNA decay associated PI3K related kinase)
- GALNTL6 (polypeptide N-acetylgalactosaminyltransferase like 6)
- PARK7 (Parkinsonism associated deglycase)
- YWHAZ (tyrosine 3-monooxygenase/tryptophan 5-monooxygenase activation protein zeta)
- RLF (RLF zinc finger)
- CDH10 (cadherin 10)
- RPS19 (ribosomal protein S19)
- CCT4 (chaperonin containing TCP1 subunit 4)
- PAFAH1B1 (platelet activating factor acetylhydrolase 1b regulatory subunit 1)
- RPL9 (ribosomal protein L9)
- DNAJB1 (DnaJ heat shock protein family (Hsp40) member B1)
- HSPB1 (heat shock protein family B (small) member 1)
- TMTC2 (transmembrane O-mannosyltransferase targeting cadherins 2)
- SERF2 (small EDRK-rich factor 2)
- NSD1 (nuclear receptor binding SET domain protein 1)
- PHIP (PHIP subunit of CUL4-Ring ligase complex)
- TENM3 (teneurin transmembrane protein 3)
- RPL37 (ribosomal protein L37)
- ROBO1 (roundabout guidance receptor 1)
- RPL19 (ribosomal protein L19)
- PLPP1 (phospholipid phosphatase 1)
- HSP90AA1 (heat shock protein 90 alpha family class A member 1)
- RBMS3 (RNA binding motif single stranded interacting protein 3)
- INTS6 (integrator complex subunit 6)
- RPL30 (ribosomal protein L30)
- ASH1L (ASH1 like histone lysine methyltransferase)
- MAP1LC3B (microtubule associated protein 1 light chain 3 beta)
- FST (follistatin)
- GBE1 (1,4-alpha-glucan branching enzyme 1)
- YARS1 (tyrosyl-tRNA synthetase 1)
- TIMP2 (TIMP metallopeptidase inhibitor 2)
- CCDC138 (coiled-coil domain containing 138)
- ZFPM2 (zinc finger protein, FOG family member 2)
- HCN1 (hyperpolarization activated cyclic nucleotide gated potassium channel 1)
- MRPS30 (mitochondrial ribosomal protein S30)
- RPL27A (ribosomal protein L27a)
- NDFIP1 (Nedd4 family interacting protein 1)
- TJP1 (tight junction protein 1)
- RPL11 (ribosomal protein L11)
- CSNK1A1 (casein kinase 1 alpha 1)
- RPS23 (ribosomal protein S23)
- DDX17 (DEAD-box helicase 17)
- NXN (nucleoredoxin)
- RPL35A (ribosomal protein L35a)
- LRRC4C (leucine rich repeat containing 4C)
- UQCRB (ubiquinol-cytochrome c reductase binding protein)
- GPATCH8 (G-patch domain containing 8)
- RPS25 (ribosomal protein S25)
- DCAF7 (DDB1 and CUL4 associated factor 7)
- RPS17 (ribosomal protein S17)
- EGLN3 (egl-9 family hypoxia inducible factor 3)
- SKIL (SKI like proto-oncogene)
- CECR2 (CECR2 histone acetyl-lysine reader)
- ASTN2 (astrotactin 2)
- ID1 (inhibitor of DNA binding 1)
- PDCD10 (programmed cell death 10)
- TNRC6B (trinucleotide repeat containing adaptor 6B)
- SRP14 (signal recognition particle 14)
- PCNX4 (pecanex 4)
- SIK2 (salt inducible kinase 2)
- RAD51B (RAD51 paralog B)
- NCOR1 (nuclear receptor corepressor 1)
- LDHA (lactate dehydrogenase A)
- FOXC1 (forkhead box C1)
- SIPA1L3 (signal induced proliferation associated 1 like 3)
- EAPP (E2F associated phosphoprotein)
- UBE2R2 (ubiquitin conjugating enzyme E2 R2)
